# Tirabrutinib (hydrochloride)_CFPAC-1

Organism: Homo sapiens
Source: Harmonizome dataset Tahoe Therapeutics Tahoe 100M Perturbation Atlas
Set type: drug perturbation
Association: gene-drug perturbation associations by differential expression of gene following drug perturbation
Measurement: gene expression by RNA-seq

Tirabrutinib (hydrochloride) perturbation in CFPAC-1 cell line (Tahoe Therapeutics)

Increased expression (100):
- ERO1A (endoplasmic reticulum oxidoreductase 1 alpha)
- FTH1 (ferritin heavy chain 1)
- SPTBN1 (spectrin beta, non-erythrocytic 1)
- HSP90AB1 (heat shock protein 90 alpha family class B member 1)
- MYH9 (myosin heavy chain 9)
- NAMPT (nicotinamide phosphoribosyltransferase)
- AKAP12 (A-kinase anchoring protein 12)
- FAM13A (family with sequence similarity 13 member A)
- APLP2 (amyloid beta precursor like protein 2)
- TSC22D2 (TSC22 domain family member 2)
- NDRG1 (N-myc downstream regulated 1)
- HSP90B1 (heat shock protein 90 beta family member 1)
- EZR (ezrin)
- SPAG9 (sperm associated antigen 9)
- ITGB1 (integrin subunit beta 1)
- AHNAK (AHNAK nucleoprotein)
- ASPH (aspartate beta-hydroxylase)
- P4HA1 (prolyl 4-hydroxylase subunit alpha 1)
- FNDC3B (fibronectin type III domain containing 3B)
- ELL2 (elongation factor for RNA polymerase II 2)
- SMAD3 (SMAD family member 3)
- PPP1R15A (protein phosphatase 1 regulatory subunit 15A)
- RBPJ (recombination signal binding protein for immunoglobulin kappa J region)
- SLC2A1 (solute carrier family 2 member 1)
- VEGFA (vascular endothelial growth factor A)
- FHIP1A (FHF complex subunit HOOK interacting protein 1A)
- ERRFI1 (ERBB receptor feedback inhibitor 1)
- PFKFB3 (6-phosphofructo-2-kinase/fructose-2,6-biphosphatase 3)
- HSPA5 (heat shock protein family A (Hsp70) member 5)
- TGM2 (transglutaminase 2)
- MEF2A (myocyte enhancer factor 2A)
- FLNB (filamin B)
- TMSB4X (thymosin beta 4 X-linked)
- IGFBP3 (insulin like growth factor binding protein 3)
- LAMB3 (laminin subunit beta 3)
- KRT18 (keratin 18)
- CANX (calnexin)
- HELZ (helicase with zinc finger)
- TNIP1 (TNFAIP3 interacting protein 1)
- DTNA (dystrobrevin alpha)
- APP (amyloid beta precursor protein)
- EEF2 (eukaryotic translation elongation factor 2)
- CCNY (cyclin Y)
- ANXA2 (annexin A2)
- UBA6 (ubiquitin like modifier activating enzyme 6)
- ADAM9 (ADAM metallopeptidase domain 9)
- HNRNPU (heterogeneous nuclear ribonucleoprotein U)
- HOOK2 (hook microtubule tethering protein 2)
- HLA-A (major histocompatibility complex, class I, A)
- DDIT4 (DNA damage inducible transcript 4)
- OPTN (optineurin)
- PDIA3 (protein disulfide isomerase family A member 3)
- HILPDA (hypoxia inducible lipid droplet associated)
- YWHAZ (tyrosine 3-monooxygenase/tryptophan 5-monooxygenase activation protein zeta)
- PGK1 (phosphoglycerate kinase 1)
- CALR (calreticulin)
- OGA (O-GlcNAcase)
- KMT2E (lysine methyltransferase 2E (inactive))
- SLC5A3 (solute carrier family 5 member 3)
- ANXA1 (annexin A1)
- PLOD2 (procollagen-lysine,2-oxoglutarate 5-dioxygenase 2)
- ESYT2 (extended synaptotagmin 2)
- ATP1B1 (ATPase Na+/K+ transporting subunit beta 1)
- UBC (ubiquitin C)
- CTNNA1 (catenin alpha 1)
- LAMC2 (laminin subunit gamma 2)
- PLAU (plasminogen activator, urokinase)
- BHLHE40 (basic helix-loop-helix family member e40)
- BNIP3 (BCL2 interacting protein 3)
- PLEC (plectin)
- RLF (RLF zinc finger)
- TPM3 (tropomyosin 3)
- AKAP13 (A-kinase anchoring protein 13)
- BRD2 (bromodomain containing 2)
- MATR3 (matrin 3)
- PPARD (peroxisome proliferator activated receptor delta)
- GRB10 (growth factor receptor bound protein 10)
- KDM3A (lysine demethylase 3A)
- P4HB (prolyl 4-hydroxylase subunit beta)
- ZNF292 (zinc finger protein 292)
- NPM1 (nucleophosmin 1)
- RIOK3 (RIO kinase 3)
- BIRC3 (baculoviral IAP repeat containing 3)
- CCNL1 (cyclin L1)
- HIF1A (hypoxia inducible factor 1 subunit alpha)
- KDM5B (lysine demethylase 5B)
- KMT2C (lysine methyltransferase 2C)
- LOC112694756 (uncharaterized LOC112694756)
- PTPN14 (protein tyrosine phosphatase non-receptor type 14)
- ADM (adrenomedullin)
- GPRC5A (G protein-coupled receptor class C group 5 member A)
- MAP4K4 (mitogen-activated protein kinase kinase kinase kinase 4)
- PABPC1 (poly(A) binding protein cytoplasmic 1)
- MYO1B (myosin IB)
- HNRNPA1 (heterogeneous nuclear ribonucleoprotein A1)
- COPA (coat protein complex I subunit alpha)
- FLNA (filamin A)
- SUCO (SUN domain containing ossification factor)
- GNPDA1 (glucosamine-6-phosphate deaminase 1)
- FNBP1L (formin binding protein 1 like)

Decreased expression (100):
- TMSB10 (thymosin beta 10)
- HLA-B (major histocompatibility complex, class I, B)
- RPL35A (ribosomal protein L35a)
- CP (ceruloplasmin)
- TPT1 (tumor protein, translationally-controlled 1)
- IFI27 (interferon alpha inducible protein 27)
- ISG15 (ISG15 ubiquitin like modifier)
- MT2A (metallothionein 2A)
- GAPDH (glyceraldehyde-3-phosphate dehydrogenase)
- MMP7 (matrix metallopeptidase 7)
- RPLP1 (ribosomal protein lateral stalk subunit P1)
- PTMA (prothymosin alpha)
- RPS8 (ribosomal protein S8)
- EFNA5 (ephrin A5)
- FTL (ferritin light chain)
- RPL34 (ribosomal protein L34)
- PITPNC1 (phosphatidylinositol transfer protein cytoplasmic 1)
- RPL23 (ribosomal protein L23)
- RPS29 (ribosomal protein S29)
- NRG3 (neuregulin 3)
- RPS24 (ribosomal protein S24)
- IFI6 (interferon alpha inducible protein 6)
- MX2 (MX dynamin like GTPase 2)
- PMP22 (peripheral myelin protein 22)
- RPL31 (ribosomal protein L31)
- ZBTB20 (zinc finger and BTB domain containing 20)
- S100A6 (S100 calcium binding protein A6)
- RPL37A (ribosomal protein L37a)
- RPL9 (ribosomal protein L9)
- SP100 (SP100 nuclear body protein)
- NT5C2 (5'-nucleotidase, cytosolic II)
- ALCAM (activated leukocyte cell adhesion molecule)
- MT1E (metallothionein 1E)
- RPS21 (ribosomal protein S21)
- PARP14 (poly(ADP-ribose) polymerase family member 14)
- PCDH7 (protocadherin 7)
- RPS25 (ribosomal protein S25)
- RPS19 (ribosomal protein S19)
- RPS23 (ribosomal protein S23)
- RAD51B (RAD51 paralog B)
- RNF213 (ring finger protein 213)
- COXFA4L3 (cytochrome c oxidase associated subunit FA4L3)
- S100P (S100 calcium binding protein P)
- RIGI (RNA sensor RIG-I)
- BICC1 (BicC family RNA binding protein 1)
- IFIT3 (interferon induced protein with tetratricopeptide repeats 3)
- EXT1 (exostosin glycosyltransferase 1)
- STAT1 (signal transducer and activator of transcription 1)
- RPL28 (ribosomal protein L28)
- NABP1 (nucleic acid binding protein 1)
- INTS6 (integrator complex subunit 6)
- DDX60L (DExD/H-box 60 like)
- CSTB (cystatin B)
- EGR1 (early growth response 1)
- CNRIP1 (cannabinoid receptor interacting protein 1)
- CATSPERB (catsper channel auxiliary subunit beta)
- OSMR (oncostatin M receptor)
- EHBP1 (EH domain binding protein 1)
- TJP1 (tight junction protein 1)
- IFITM3 (interferon induced transmembrane protein 3)
- ZC3HAV1 (zinc finger CCCH-type containing, antiviral 1)
- RPS14 (ribosomal protein S14)
- RPLP2 (ribosomal protein lateral stalk subunit P2)
- ST8SIA6 (ST8 alpha-N-acetyl-neuraminide alpha-2,8-sialyltransferase 6)
- RPL36A (ribosomal protein L36a)
- TMC5 (transmembrane channel like 5)
- MUC4 (mucin 4, cell surface associated)
- PCNX4 (pecanex 4)
- S100A11 (S100 calcium binding protein A11)
- GLIS3 (GLIS family zinc finger 3)
- RPL37 (ribosomal protein L37)
- ADAM8 (ADAM metallopeptidase domain 8)
- B2M (beta-2-microglobulin)
- GCC2 (GRIP and coiled-coil domain containing 2)
- RSAD2 (radical S-adenosyl methionine domain containing 2)
- RABGAP1L (RAB GTPase activating protein 1 like)
- BPTF (bromodomain PHD finger transcription factor)
- HERC4 (HECT and RLD domain containing E3 ubiquitin protein ligase 4)
- RPL38 (ribosomal protein L38)
- RPS13 (ribosomal protein S13)
- NFE2L2 (NFE2 like bZIP transcription factor 2)
- ZNFX1 (zinc finger NFX1-type containing 1)
- GPATCH8 (G-patch domain containing 8)
- SLC6A14 (solute carrier family 6 member 14)
- WARS1 (tryptophanyl-tRNA synthetase 1)
- S100A10 (S100 calcium binding protein A10)
- IFIH1 (interferon induced with helicase C domain 1)
- RASAL2 (RAS protein activator like 2)
- RPS27A (ribosomal protein S27a)
- RPL36AL (ribosomal protein L36a like)
- PRKCA (protein kinase C alpha)
- RPS27 (ribosomal protein S27)
- RPL36 (ribosomal protein L36)
- NRP1 (neuropilin 1)
- ZSWIM6 (zinc finger SWIM-type containing 6)
- LCN2 (lipocalin 2)
- TFPI (tissue factor pathway inhibitor)
- VIM (vimentin)
- NRG1 (neuregulin 1)
- XAF1 (XIAP associated factor 1)
